Gene list: CRCGN017_MCF10A.WT.HP_24H:P15
Species: Homo sapiens
Database: Harmonizome dataset Carcinogenome Chemical Perturbation Carcinogenicity Signatures
Description: cyclophosphamide 11.26 um perturbation at 24 h in MCF10A.WT.HP (Carcinogenome)
Set type: small molecule perturbation
Association: gene-small molecule perturbation associations by differential expression of gene following small molecule perturbation
Measurement: gene expression by L1000 assay

Increased expression (197):
CHMP6, CCDC92, HBA1, HBB, DCUN1D4, CNRIP1, COL11A1, DHDDS, SLC27A3, HERC6, SLC25A13, MLYCD, LEP, RDH5, STX12, SESN1, ACOT2, CIDEC, GCNT3, GPD1, CRYAB, GSTZ1, DCTN3, CORO1C, SAP30BP,
SLC46A3, PRH1, ALDH2, PRB3, AOPEP, TRNAU1AP, ANKRD46, PEF1, PRPSAP1, DMBT1, NCK1, PIGZ, GLUL, CA4, FCER1G, TUFT1, ITGA7, MAP3K6, POMT1, TRIM22, CLU, SLC6A14, SAMD14, NPIPB6, CZIB,
SLC7A6, IFI27, PXMP2, IFI44L, ASL, SFT2D2, PGCKA1, SCD5, ZFYVE21, KCNJ8, MPHOSPH8, CHFR, ADGRF1, SMR3B, HSPB7, VAMP8, GNA15, ALDH1A1, PPP1R8, STBD1, COPZ2, SLC31A2, DNAJC15, HSPB2, LPO,
GLDC, HLA-DRB3, LXN, GPS1, SLC16A7, DCTN6, ACOX1, EIF4ENIF1, MFAP5, PRB4, PPARGC1A, IFI6, ZNHIT3, GDPD3, PLAAT3, PPP1R1A, CHRDL1, CIDEA, TTC13, STAT3, EPB41L4B, RAP1B, ZNF593, SMPDL3A, SLC35A1,
AGR2, ABCA5, DPM3, NHERF1, ADIPOQ, PINK1, CCL8, MUC4, TNFRSF1B, FBLN2, STOML1, S100PBP, SLC9A1, COL5A3, CTSK, CYP26B1, KLK1, SNCG, KCTD9, KCNIP2, PEX13, SLC19A3, SERPINB1, PLIN1, MUC7,
CBFA2T3, CASD1, TPK1, HTN3, ACACB, KLHL12, GZMB, GCSH, ADAMDEC1, LOC107985101, NFU1, SPRING1, VPS9D1, PLA2G2A, CLDN9, PRB2, RSRP1, STAU2, RBP4, NAGK, IL11RA, HBD, MS4A12, TTC39A, EDA2R,
HSPB8, ACO1, UBA7, SLC4A4, SLC25A20, CDO1, LYZ, IFNGR1, OAS1, PEAK1, MUL1, HACD2, RNF38, MACO1, NPPB, MUC13, CTNNBIP1, SMAP1, DYNC2I1, PFKFB1, SEC22B, COL5A2, AASDHPPT, PARP12, LOC100652777,
DACT1, MYO1B, STOM, TMEM120B, COX6A1, PDK2, ASAP3, CDKN1B, EPYC, SUGCT, ALDH4A1, FAM107A, ENTPD2, APOBEC3F, CLCA4, LIPE, DCUN1D1, FCGR1A, GUCA2A, JAG1, GYG2, SLC24A3

Decreased expression (91):
- ADI1 (acireductone dioxygenase 1)
- HMG20B (high mobility group 20B)
- DNTTIP2 (deoxynucleotidyltransferase terminal interacting protein 2)
- MAPKAPK3 (MAPK activated protein kinase 3)
- PPP2R3C (protein phosphatase 2 regulatory subunit B''gamma)
- RPS5 (ribosomal protein S5)
- MFSD12 (major facilitator superfamily domain containing 12)
- PRSS21 (serine protease 21)
- SGK1 (serum/glucocorticoid regulated kinase 1)
- MYDGF (myeloid derived growth factor)
- GDF15 (growth differentiation factor 15)
- PRAME (PRAME nuclear receptor transcriptional regulator)
- THAP11 (THAP domain containing 11)
- AFG2B (AAA ATPase AFG2B)
- DAZAP1 (DAZ associated protein 1)
- CLPX (caseinolytic mitochondrial matrix peptidase chaperone subunit X)
- THOP1 (thimet oligopeptidase 1)
- SCGB2A2 (secretoglobin family 2A member 2)
- DONSON (DNA replication fork stabilization factor DONSON)
- MTO1 (mitochondrial tRNA translation optimization 1)
- UBE2M (ubiquitin conjugating enzyme E2 M)
- PLAT (plasminogen activator, tissue type)
- ALOX15 (arachidonate 15-lipoxygenase)
- AMPD2 (adenosine monophosphate deaminase 2)
- RPF1 (ribosome production factor 1 homolog)
- RFC2 (replication factor C subunit 2)
- TIPARP (TCDD inducible poly(ADP-ribose) polymerase)
- KLK11 (kallikrein related peptidase 11)
- MAGEA2B (MAGE family member A2B)
- FOXL2 (forkhead box L2)
- MANEA (mannosidase endo-alpha)
- LILRA2 (leukocyte immunoglobulin like receptor A2)
- HLA-G (major histocompatibility complex, class I, G)
- PLPP2 (phospholipid phosphatase 2)
- NARS2 (asparaginyl-tRNA synthetase 2, mitochondrial)
- GYPC (glycophorin C (Gerbich blood group))
- MOGAT1 (monoacylglycerol O-acyltransferase 1)
- HPCAL1 (hippocalcin like 1)
- SBNO2 (strawberry notch homolog 2)
- TCEAL9 (transcription elongation factor A like 9)
- TIPIN (TIMELESS interacting protein)
- EEF2 (eukaryotic translation elongation factor 2)
- IFNGR2 (interferon gamma receptor 2)
- PRR7 (proline rich 7, synaptic)
- MAGEA12 (MAGE family member A12)
- WNT5A (Wnt family member 5A)
- HS2ST1 (heparan sulfate 2-O-sulfotransferase 1)
- HOXB5 (homeobox B5)
- CD81 (CD81 molecule)
- LOC100533997 (MAGEA10-MAGEA5 readthrough)
- NEIL1 (nei like DNA glycosylase 1)
- GREB1L (GREB1 like retinoic acid receptor coactivator)
- SMN2 (survival of motor neuron 2, centromeric)
- TOMM34 (translocase of outer mitochondrial membrane 34)
- CBX4 (chromobox 4)
- DOHH (deoxyhypusine hydroxylase)
- CLNS1A (chloride nucleotide-sensitive channel 1A)
- IRAK1 (interleukin 1 receptor associated kinase 1)
- INTS8 (integrator complex subunit 8)
- MAGEA1 (MAGE family member A1)
- TFF3 (trefoil factor 3)
- TPST1 (tyrosylprotein sulfotransferase 1)
- NR2F1 (nuclear receptor subfamily 2 group F member 1)
- SH2B3 (SH2B adaptor protein 3)
- GALE (UDP-galactose-4-epimerase)
- SORD (sorbitol dehydrogenase)
- CFAP298 (cilia and flagella associated protein 298)
- MAP2K2 (mitogen-activated protein kinase kinase 2)
- BCHE (butyrylcholinesterase)
- REL (REL proto-oncogene, NF-kB subunit)
- SCGB1D2 (secretoglobin family 1D member 2)
- CDC6 (cell division cycle 6)
- DUSP4 (dual specificity phosphatase 4)
- PLEKHJ1 (pleckstrin homology domain containing J1)
- ITGA2 (integrin subunit alpha 2)
- MYG1 (MYG1 exonuclease)
- INTS14 (integrator complex subunit 14)
- PNKP (polynucleotide kinase 3'-phosphatase)
- NES (nestin)
- ZNF592 (zinc finger protein 592)
- MSMO1 (methylsterol monooxygenase 1)
- DLK1 (delta like non-canonical Notch ligand 1)
- PSMC1 (proteasome 26S subunit, ATPase 1)
- RPAP3 (RNA polymerase II associated protein 3)
- MFAP1 (microfibril associated protein 1)
- EIF4H (eukaryotic translation initiation factor 4H)
- PPP1R15A (protein phosphatase 1 regulatory subunit 15A)
- APOBEC3C (apolipoprotein B mRNA editing enzyme catalytic subunit 3C)
- RRP1B (ribosomal RNA processing 1B)
- SNRPC (small nuclear ribonucleoprotein polypeptide C)
- ABHD17A (abhydrolase domain containing 17A, depalmitoylase)
